Organism: Homo sapiens
Source: Harmonizome dataset Tahoe Therapeutics Tahoe 100M Perturbation Atlas
Set type: drug perturbation
Association: gene-drug perturbation associations by differential expression of gene following drug perturbation
Measurement: gene expression by RNA-seq

Increased expression (100):
- SIPA1L1 (signal induced proliferation associated 1 like 1)
- FAM20C (FAM20C golgi associated secretory pathway kinase)
- GLCCI1 (glucocorticoid induced 1)
- NHS (NHS actin remodeling regulator)
- NTN4 (netrin 4)
- LHFPL2 (LHFPL tetraspan subfamily member 2)
- FNDC3B (fibronectin type III domain containing 3B)
- SMAD3 (SMAD family member 3)
- HIVEP2 (HIVEP zinc finger 2)
- EXT1 (exostosin glycosyltransferase 1)
- IFI44L (interferon induced protein 44 like)
- MAGI2 (membrane associated guanylate kinase, WW and PDZ domain containing 2)
- NCOA7 (nuclear receptor coactivator 7)
- PID1 (phosphotyrosine interaction domain containing 1)
- NRG1 (neuregulin 1)
- KSR1 (kinase suppressor of ras 1)
- IMMP2L (inner mitochondrial membrane peptidase subunit 2)
- INTS6 (integrator complex subunit 6)
- TTC28 (tetratricopeptide repeat domain 28)
- MIPOL1 (mirror-image polydactyly 1)
- LRMDA (leucine rich melanocyte differentiation associated)
- RPL4 (ribosomal protein L4)
- SLC4A7 (solute carrier family 4 member 7)
- AADAC (arylacetamide deacetylase)
- INPP4B (inositol polyphosphate-4-phosphatase type II B)
- BCAS3 (BCAS3 microtubule associated cell migration factor)
- PNPT1 (polyribonucleotide nucleotidyltransferase 1)
- SOD2 (superoxide dismutase 2)
- GAREM1 (GRB2 associated regulator of MAPK1 subtype 1)
- ABTB2 (ankyrin repeat and BTB domain containing 2)
- ZSWIM6 (zinc finger SWIM-type containing 6)
- TPST1 (tyrosylprotein sulfotransferase 1)
- GFPT2 (glutamine--fructose-6-phosphate transaminase 2)
- IL1R1 (interleukin 1 receptor type 1)
- PLSCR1 (phospholipid scramblase 1)
- TNNC1 (troponin C1, slow skeletal and cardiac type)
- VMP1 (vacuole membrane protein 1)
- VRK2 (VRK serine/threonine kinase 2)
- NLK (nemo like kinase)
- SPIDR (scaffold protein involved in DNA repair)
- ANXA10 (annexin A10)
- STK38L (serine/threonine kinase 38 like)
- HDAC4 (histone deacetylase 4)
- ETV6 (ETS variant transcription factor 6)
- PALM2AKAP2 (PALM2 and AKAP2 fusion)
- PTPRB (protein tyrosine phosphatase receptor type B)
- ZC3H12C (zinc finger CCCH-type containing 12C)
- UMAD1 (UBAP1-MVB12-associated (UMA) domain containing 1)
- MEMO1 (mediator of cell motility 1)
- ARHGAP24 (Rho GTPase activating protein 24)
- ANKRD36 (ankyrin repeat domain 36)
- PHF3 (PHD finger protein 3)
- ZC3HAV1 (zinc finger CCCH-type containing, antiviral 1)
- EPC2 (enhancer of polycomb 2)
- MEIS1 (Meis homeobox 1)
- RAB27A (RAB27A, member RAS oncogene family)
- ALCAM (activated leukocyte cell adhesion molecule)
- RIGI (RNA sensor RIG-I)
- H1-0 (H1.0 linker histone)
- ZNF804A (zinc finger protein 804A)
- STAT1 (signal transducer and activator of transcription 1)
- RARB (retinoic acid receptor beta)
- CCSER1 (coiled-coil serine rich protein 1)
- PDE4D (phosphodiesterase 4D)
- SRGAP1 (SLIT-ROBO Rho GTPase activating protein 1)
- MAN1A1 (mannosidase alpha class 1A member 1)
- CTSC (cathepsin C)
- ETNK1 (ethanolamine kinase 1)
- CDK14 (cyclin dependent kinase 14)
- DOCK5 (dedicator of cytokinesis 5)
- AVIL (advillin)
- KYNU (kynureninase)
- DHRS3 (dehydrogenase/reductase 3)
- KIAA1328 (KIAA1328)
- EFCAB13 (EF-hand calcium binding domain 13)
- FRMD4A (FERM domain containing 4A)
- MAML3 (mastermind like transcriptional coactivator 3)
- SLIT2 (slit guidance ligand 2)
- MAPK8 (mitogen-activated protein kinase 8)
- GABRE (gamma-aminobutyric acid type A receptor subunit epsilon)
- LARP4B (La ribonucleoprotein 4B)
- OS9 (OS9 endoplasmic reticulum lectin)
- NABP1 (nucleic acid binding protein 1)
- STRN3 (striatin 3)
- STAT3 (signal transducer and activator of transcription 3)
- FBXL17 (F-box and leucine rich repeat protein 17)
- GLIS3 (GLIS family zinc finger 3)
- COL7A1 (collagen type VII alpha 1 chain)
- PRELID2 (PRELI domain containing 2)
- EEF1A1 (eukaryotic translation elongation factor 1 alpha 1)
- CPLANE1 (ciliogenesis and planar polarity effector complex subunit 1)
- TIAM2 (TIAM Rac1 associated GEF 2)
- OAS2 (2'-5'-oligoadenylate synthetase 2)
- CACNA2D3 (calcium voltage-gated channel auxiliary subunit alpha2delta 3)
- RUNX2 (RUNX family transcription factor 2)
- LRP1B (LDL receptor related protein 1B)
- IFI44 (interferon induced protein 44)
- TRIM22 (tripartite motif containing 22)
- MX1 (MX dynamin like GTPase 1)
- ZNF644 (zinc finger protein 644)

Decreased expression (100):
- VIM (vimentin)
- GAPDH (glyceraldehyde-3-phosphate dehydrogenase)
- TMSB10 (thymosin beta 10)
- AKAP12 (A-kinase anchoring protein 12)
- CXCL8 (C-X-C motif chemokine ligand 8)
- FN1 (fibronectin 1)
- HSP90B1 (heat shock protein 90 beta family member 1)
- STC1 (stanniocalcin 1)
- FTL (ferritin light chain)
- NDRG1 (N-myc downstream regulated 1)
- SERPINE1 (serpin family E member 1)
- PTMA (prothymosin alpha)
- RPLP1 (ribosomal protein lateral stalk subunit P1)
- CDH13 (cadherin 13)
- LOX (lysyl oxidase)
- TIMP1 (TIMP metallopeptidase inhibitor 1)
- TFPI2 (tissue factor pathway inhibitor 2)
- MT2A (metallothionein 2A)
- APBB2 (amyloid beta precursor protein binding family B member 2)
- RPS19 (ribosomal protein S19)
- S100A6 (S100 calcium binding protein A6)
- PHLDA1 (pleckstrin homology like domain family A member 1)
- NAMPT (nicotinamide phosphoribosyltransferase)
- HMGA1 (high mobility group AT-hook 1)
- LMAN1 (lectin, mannose binding 1)
- RPL35A (ribosomal protein L35a)
- EIF1 (eukaryotic translation initiation factor 1)
- P4HB (prolyl 4-hydroxylase subunit beta)
- KTN1 (kinectin 1)
- TMSB4X (thymosin beta 4 X-linked)
- HSPA5 (heat shock protein family A (Hsp70) member 5)
- PKM (pyruvate kinase M1/2)
- CDCP1 (CUB domain containing protein 1)
- LRRFIP1 (LRR binding FLII interacting protein 1)
- USP34 (ubiquitin specific peptidase 34)
- ITGA2 (integrin subunit alpha 2)
- ZMYND8 (zinc finger MYND-type containing 8)
- RPS6 (ribosomal protein S6)
- CA12 (carbonic anhydrase 12)
- GOLGA4 (golgin A4)
- RIOK3 (RIO kinase 3)
- UBA6 (ubiquitin like modifier activating enzyme 6)
- PCBP2 (poly(rC) binding protein 2)
- B2M (beta-2-microglobulin)
- EGR1 (early growth response 1)
- POTEF (POTE ankyrin domain family member F)
- PABPC1 (poly(A) binding protein cytoplasmic 1)
- IER3 (immediate early response 3)
- RBPJ (recombination signal binding protein for immunoglobulin kappa J region)
- MARCKS (myristoylated alanine rich protein kinase C substrate)
- RPS8 (ribosomal protein S8)
- MAP1B (microtubule associated protein 1B)
- KDM2A (lysine demethylase 2A)
- LDHA (lactate dehydrogenase A)
- FLNB (filamin B)
- RPL31 (ribosomal protein L31)
- S100A10 (S100 calcium binding protein A10)
- FAM13A (family with sequence similarity 13 member A)
- ESYT2 (extended synaptotagmin 2)
- HSP90AB1 (heat shock protein 90 alpha family class B member 1)
- RPLP2 (ribosomal protein lateral stalk subunit P2)
- RPL37A (ribosomal protein L37a)
- LGALS1 (galectin 1)
- RPL34 (ribosomal protein L34)
- LOC112694756 (uncharaterized LOC112694756)
- PGK1 (phosphoglycerate kinase 1)
- CANX (calnexin)
- BTG1 (BTG anti-proliferation factor 1)
- RPS29 (ribosomal protein S29)
- ELL2 (elongation factor for RNA polymerase II 2)
- RPLP0 (ribosomal protein lateral stalk subunit P0)
- RPS21 (ribosomal protein S21)
- AKAP13 (A-kinase anchoring protein 13)
- RPL23 (ribosomal protein L23)
- TPT1 (tumor protein, translationally-controlled 1)
- RPL36 (ribosomal protein L36)
- ENO1 (enolase 1)
- PDIA3 (protein disulfide isomerase family A member 3)
- DST (dystonin)
- CD55 (CD55 molecule (Cromer blood group))
- PDGFA (platelet derived growth factor subunit A)
- MEF2A (myocyte enhancer factor 2A)
- RPS12 (ribosomal protein S12)
- ZFP36L1 (ZFP36 like 1 zinc finger CCCH-type)
- PYGL (glycogen phosphorylase L)
- SYT1 (synaptotagmin 1)
- KMT2C (lysine methyltransferase 2C)
- RPL37 (ribosomal protein L37)
- ERO1A (endoplasmic reticulum oxidoreductase 1 alpha)
- CALR (calreticulin)
- GPRC5A (G protein-coupled receptor class C group 5 member A)
- HSP90AA1 (heat shock protein 90 alpha family class A member 1)
- RICTOR (RPTOR independent companion of MTOR complex 2)
- COXFA4L3 (cytochrome c oxidase associated subunit FA4L3)
- RPS13 (ribosomal protein S13)
- SLC38A1 (solute carrier family 38 member 1)
- PSD3 (pleckstrin and Sec7 domain containing 3)
- SCD (stearoyl-CoA desaturase)
- RAI1 (retinoic acid induced 1)
- FTH1 (ferritin heavy chain 1)

Gene set: Belumosudil (mesylate)_NCI-H1792
Belumosudil (mesylate) perturbation in NCI-H1792 cell line (Tahoe Therapeutics)
